Increased/decreased drug resistance in NALM-6, KH-CB19 50.0 µM
Homo sapiens, BioGRID ORCS

Hit genes with a negative RANKS score show increased sensitivity to KH-CB19 upon KO|Hit genes with a positive RANKS score show increased resistance toKH-CB19 upon KO

Cells: NALM-6 (Pre-B Acute Lymphoblastic Leukemia Cell Line)
Setup: Drug Exposure, 8 Days, KH-CB19 50.0 µM
Phenotype: response to chemicals
Library: Extended Knockout Library (EKO) (CRISPRn, knockout, Cas9)
Format: Pool, positive and negative selection
Genes scored: 18985
Analysis: RANKS
Hit criterion: Score.3 (FDR) < 0.05
Study: Sohail M (2021), PMID 34316707

Hits (2):
- ACSL4 (acyl-CoA synthetase long chain family member 4): RANKS score -6.35
- CLK3 (CDC like kinase 3): RANKS score -3.43
